# CRCGN015_HEPG2_48H:N01

Organism: Homo sapiens
Source: Harmonizome dataset Carcinogenome Chemical Perturbation Carcinogenicity Signatures
Set type: small molecule perturbation
Association: gene-small molecule perturbation associations by differential expression of gene following small molecule perturbation
Measurement: gene expression by L1000 assay

propyleneimine 104.79 um perturbation at 48 h in HEPG2 (Carcinogenome)

Increased expression (9):
- ABHD6 (abhydrolase domain containing 6, acylglycerol lipase)
- MNAT1 (MNAT1 component of CDK activating kinase)
- CXCL2 (C-X-C motif chemokine ligand 2)
- SCRN1 (secernin 1)
- MICALL1 (MICAL like 1)
- RIDA (reactive intermediate imine deaminase A)
- NKX2-2 (NK2 homeobox 2)
- NPY1R (neuropeptide Y receptor Y1)
- GLCE (glucuronic acid epimerase)

Decreased expression (12):
- PROM1 (prominin 1)
- ETFB (electron transfer flavoprotein subunit beta)
- MKNK1 (MAPK interacting serine/threonine kinase 1)
- AKR7A2 (aldo-keto reductase family 7 member A2)
- PSMD10 (proteasome 26S subunit, non-ATPase 10)
- ALDH7A1 (aldehyde dehydrogenase 7 family member A1)
- MX2 (MX dynamin like GTPase 2)
- PECR (peroxisomal trans-2-enoyl-CoA reductase)
- STXBP3 (syntaxin binding protein 3)
- AKR7A3 (aldo-keto reductase family 7 member A3)
- HDAC7 (histone deacetylase 7)
- ACTR1B (actin related protein 1B)
